Organism: Homo sapiens
Source: Enrichr library LINCS L1000 Chem Pert
Set type: genes differentially expressed after treatment with a drug or compound
Resource: https://clue.io/

Up-regulated or higher (40):
H2BC21, NBPF10, IGFBP5, FGG, SLC16A3, CYB5A, AOX1, IGKV1-5, PLIN2, CD38, HLA-DQA1, SLC4A4, CIRBP, VEGFA, YME1L1, HEBP1, IFI27, SEMA6A, IGLJ3, JCHAIN, BEX1, VLDLR, IGLV2-23, GPRC5A, VIM,
KRT7, PPP1R3C, DNAJB1, CDH11, CYP4B1, GALC, CAMK2N1, ARMCX2, IGKV4-1, EAF2, IGL, IGKC, DSP, CPB1, AHCYL2

Down-regulated or lower (39):
- SORBS3 (sorbin and SH3 domain containing 3)
- GREB1 (growth regulating estrogen receptor binding 1)
- SLC1A3 (solute carrier family 1 member 3)
- ZDHHC6 (zDHHC palmitoyltransferase 6)
- MUC1 (mucin 1, cell surface associated)
- KLK10 (kallikrein related peptidase 10)
- SCGB1D2 (secretoglobin family 1D member 2)
- MMP9 (matrix metallopeptidase 9)
- GDF15 (growth differentiation factor 15)
- SFRP1 (secreted frizzled related protein 1)
- APOD (apolipoprotein D)
- SCGB2A1 (secretoglobin family 2A member 1)
- IL1RN (interleukin 1 receptor antagonist)
- MMP7 (matrix metallopeptidase 7)
- SLC27A2 (solute carrier family 27 member 2)
- SERPINA1 (serpin family A member 1)
- IER3 (immediate early response 3)
- LPL (lipoprotein lipase)
- IFI16 (interferon gamma inducible protein 16)
- SNX10 (sorting nexin 10)
- TM4SF1 (transmembrane 4 L six family member 1)
- LSM5 (LSM5 homolog, U6 small nuclear RNA and mRNA degradation associated)
- SCGB2A2 (secretoglobin family 2A member 2)
- S100A2 (S100 calcium binding protein A2)
- ALDH3A1 (aldehyde dehydrogenase 3 family member A1)
- JADE2 (jade family PHD finger 2)
- ITM2A (integral membrane protein 2A)
- HPGD (15-hydroxyprostaglandin dehydrogenase)
- TNC (tenascin C)
- ADIPOQ (adiponectin, C1Q and collagen domain containing)
- KIF14 (kinesin family member 14)
- PALMD (palmdelphin)
- LOC100505650
- SPP1 (secreted phosphoprotein 1)
- ICAM3 (intercellular adhesion molecule 3)
- NSDHL (NAD(P) dependent 3-beta-hydroxysteroid dehydrogenase NSDHL)
- SLC25A14 (solute carrier family 25 member 14)
- VCAN (versican)
- IFITM3 (interferon induced transmembrane protein 3)

Gene list: LJP008 MCF7 24H-I-BET-0.12
